Organism: Homo sapiens
Source: Enrichr library LINCS L1000 Chem Pert
Set type: genes differentially expressed after treatment with a drug or compound
Resource: https://clue.io/

Up-regulated or higher (119):
- ELK4 (ETS transcription factor ELK4)
- RASGRF1 (Ras protein specific guanine nucleotide releasing factor 1)
- HELLS (helicase, lymphoid specific)
- GAPDH (glyceraldehyde-3-phosphate dehydrogenase)
- EMX1 (empty spiracles homeobox 1)
- NR0B2 (nuclear receptor subfamily 0 group B member 2)
- RIMS2 (regulating synaptic membrane exocytosis 2)
- TBC1D31 (TBC1 domain family member 31)
- GPR161 (G protein-coupled receptor 161)
- SRPK3 (SRSF protein kinase 3)
- BCL6 (BCL6 transcription repressor)
- EPOR (erythropoietin receptor)
- ITPK1 (inositol-tetrakisphosphate 1-kinase)
- PCDH1 (protocadherin 1)
- DSTNP2 (DSTN pseudogene 2)
- ACTR8 (actin related protein 8)
- RENBP (renin binding protein)
- ZNHIT3 (zinc finger HIT-type containing 3)
- CCNA2 (cyclin A2)
- POLD4 (DNA polymerase delta 4, accessory subunit)
- SLC25A46 (solute carrier family 25 member 46)
- MFNG (MFNG O-fucosylpeptide 3-beta-N-acetylglucosaminyltransferase)
- CENPQ (centromere protein Q)
- DPY19L1 (dpy-19 like C-mannosyltransferase 1)
- DNAJA2 (DnaJ heat shock protein family (Hsp40) member A2)
- TGM2 (transglutaminase 2)
- EEF1D (eukaryotic translation elongation factor 1 delta)
- NPHP4 (nephrocystin 4)
- RHO (rhodopsin)
- CLEC16A (C-type lectin domain containing 16A)
- CCHCR1 (coiled-coil alpha-helical rod protein 1)
- ITGAE (integrin subunit alpha E)
- NOL3 (nucleolar protein 3)
- PPP1R14D (protein phosphatase 1 regulatory inhibitor subunit 14D)
- PMAIP1 (phorbol-12-myristate-13-acetate-induced protein 1)
- COX7B (cytochrome c oxidase subunit 7B)
- RTN3 (reticulon 3)
- TADA3 (transcriptional adaptor 3)
- RFPL2 (ret finger protein like 2)
- SLC30A10 (solute carrier family 30 member 10)
- ACKR4 (atypical chemokine receptor 4)
- SPPL2B (signal peptide peptidase like 2B)
- TPT1P8 (TPT1 pseudogene 8)
- TCP11L1 (t-complex 11 like 1)
- CLSTN3 (calsyntenin 3)
- BMAL1 (basic helix-loop-helix ARNT like 1)
- DSP (desmoplakin)
- POU5F1P4 (POU class 5 homeobox 1 pseudogene 4)
- ASCL1 (achaete-scute family bHLH transcription factor 1)
- GART (phosphoribosylglycinamide formyltransferase, phosphoribosylglycinamide synthetase, phosphoribosylaminoimidazole synthetase)
- CASP10 (caspase 10)
- CYTH1 (cytohesin 1)
- GNAI2 (G protein subunit alpha i2)
- LMO4 (LIM domain only 4)
- SNAP25 (synaptosome associated protein 25)
- MNAT1 (MNAT1 component of CDK activating kinase)
- ADA (adenosine deaminase)
- CBLL1 (Cbl proto-oncogene like 1)
- CXCR4 (C-X-C motif chemokine receptor 4)
- FBXO24 (F-box protein 24)
- MARS1 (methionyl-tRNA synthetase 1)
- ZNF787 (zinc finger protein 787)
- PRX (periaxin)
- ITPR2 (inositol 1,4,5-trisphosphate receptor type 2)
- SLC38A6 (solute carrier family 38 member 6)
- ATP6V0E1 (ATPase H+ transporting V0 subunit e1)
- CD33 (CD33 molecule)
- NR0B1 (nuclear receptor subfamily 0 group B member 1)
- PRELP (proline and arginine rich end leucine rich repeat protein)
- SYNRG (synergin gamma)
- MTF2 (metal response element binding transcription factor 2)
- IL17RC (interleukin 17 receptor C)
- GTPBP1 (GTP binding protein 1)
- ITGA4 (integrin subunit alpha 4)
- DPT (dermatopontin)
- CYP1A2 (cytochrome P450 family 1 subfamily A member 2)
- FSTL3 (follistatin like 3)
- FFAR2 (free fatty acid receptor 2)
- LSM14A (LSM14A mRNA processing body assembly factor)
- ADCY9 (adenylate cyclase 9)
- GREB1 (growth regulating estrogen receptor binding 1)
- CALD1 (caldesmon 1)
- CUL5 (cullin 5)
- CASP1 (caspase 1)
- CENPB (centromere protein B)
- ASAP2 (ArfGAP with SH3 domain, ankyrin repeat and PH domain 2)
- FUS (FUS DNA/RNA binding protein)
- DST (dystonin)
- WIPF2 (WAS/WASL interacting protein family member 2)
- PTPN2 (protein tyrosine phosphatase non-receptor type 2)
- TM4SF1 (transmembrane 4 L six family member 1)
- OLFML1 (olfactomedin like 1)
- PDIA5 (protein disulfide isomerase family A member 5)
- INSL4 (insulin like 4)
- JAK3 (Janus kinase 3)
- RNF34 (ring finger protein 34)
- ASPN (asporin)
- CHMP2B (charged multivesicular body protein 2B)
- ATP6V0B (ATPase H+ transporting V0 subunit b)
- MAPRE3 (microtubule associated protein RP/EB family member 3)
- CLCNKB (chloride voltage-gated channel Kb)
- ACSL1 (acyl-CoA synthetase long chain family member 1)
- COX7A2 (cytochrome c oxidase subunit 7A2)
- NPM1 (nucleophosmin 1)
- ARF6 (ARF GTPase 6)
- GNG5 (G protein subunit gamma 5)
- B3GNT3 (UDP-GlcNAc:betaGal beta-1,3-N-acetylglucosaminyltransferase 3)
- BAZ1B (bromodomain adjacent to zinc finger domain 1B)
- SQLE (squalene epoxidase)
- HAT1 (histone acetyltransferase 1)
- EI24 (EI24 autophagy associated transmembrane protein)
- OXA1L (OXA1L mitochondrial inner membrane insertase)
- SERPINB3 (serpin family B member 3)
- HNRNPDL (heterogeneous nuclear ribonucleoprotein D like)
- RNASEH2A (ribonuclease H2 subunit A)
- IFT81 (intraflagellar transport 81)
- EIF3A (eukaryotic translation initiation factor 3 subunit A)
- ATP5ME (ATP synthase membrane subunit e)
- PLXDC1 (plexin domain containing 1)

Down-regulated or lower (123):
- ABCF1 (ATP binding cassette subfamily F member 1)
- ACSBG1 (acyl-CoA synthetase bubblegum family member 1)
- ADAM17 (ADAM metallopeptidase domain 17)
- ADAM5 (ADAM metallopeptidase domain 5 (pseudogene))
- ADRB2 (adrenoceptor beta 2)
- AIMP2 (aminoacyl tRNA synthetase complex interacting multifunctional protein 2)
- AKR1C1 (aldo-keto reductase family 1 member C1)
- ALOX12 (arachidonate 12-lipoxygenase, 12S type)
- ALOX12B (arachidonate 12-lipoxygenase, 12R type)
- ALX3 (ALX homeobox 3)
- AMACR (alpha-methylacyl-CoA racemase)
- AMH (anti-Mullerian hormone)
- ANKRA2 (ankyrin repeat family A member 2)
- ANXA3 (annexin A3)
- ANXA5 (annexin A5)
- APOA1 (apolipoprotein A1)
- APOE (apolipoprotein E)
- ARHGAP26 (Rho GTPase activating protein 26)
- ARHGEF40 (Rho guanine nucleotide exchange factor 40)
- ARID1A (AT-rich interaction domain 1A)
- ARL1 (ARF like GTPase 1)
- ARL4A (ARF like GTPase 4A)
- ARPC2 (actin related protein 2/3 complex subunit 2)
- ASIC2 (acid sensing ion channel subunit 2)
- ASNS (asparagine synthetase (glutamine-hydrolyzing))
- ASS1 (argininosuccinate synthase 1)
- ATP5F1C (ATP synthase F1 subunit gamma)
- ATP6V1D (ATPase H+ transporting V1 subunit D)
- AURKA (aurora kinase A)
- BAHCC1 (BAH domain and coiled-coil containing 1)
- BBLN (bublin coiled coil protein)
- BCLAF1 (BCL2 associated transcription factor 1)
- BTN2A2 (butyrophilin subfamily 2 member A2)
- BZW1 (basic leucine zipper and W2 domains 1)
- C2CD2 (C2 calcium dependent domain containing 2)
- CA4 (carbonic anhydrase 4)
- CARMIL1 (capping protein regulator and myosin 1 linker 1)
- CBLB (Cbl proto-oncogene B)
- CCDC85B (coiled-coil domain containing 85B)
- CCL18 (C-C motif chemokine ligand 18)
- CCPG1 (cell cycle progression 1)
- CD47 (CD47 molecule)
- CDC16 (cell division cycle 16)
- CDC40 (cell division cycle 40)
- CDH18 (cadherin 18)
- CDK5RAP3 (CDK5 regulatory subunit associated protein 3)
- CDKL5 (cyclin dependent kinase like 5)
- CDKN2A (cyclin dependent kinase inhibitor 2A)
- CENPC (centromere protein C)
- CEP290 (centrosomal protein 290)
- CEP76 (centrosomal protein 76)
- CEP85 (centrosomal protein 85)
- CHRNA4 (cholinergic receptor nicotinic alpha 4 subunit)
- CIAO3 (cytosolic iron-sulfur assembly component 3)
- COL5A1 (collagen type V alpha 1 chain)
- CPNE6 (copine 6)
- CREBL2 (cAMP responsive element binding protein like 2)
- CROCC (ciliary rootlet coiled-coil, rootletin)
- DAXX (death domain associated protein)
- DBN1 (drebrin 1)
- DCAKD (dephospho-CoA kinase domain containing)
- DDOST (dolichyl-diphosphooligosaccharide--protein glycosyltransferase non-catalytic subunit)
- DDX28 (DEAD-box helicase 28)
- DPAGT1 (dolichyl-phosphate N-acetylglucosaminephosphotransferase 1)
- E2F3 (E2F transcription factor 3)
- EED (embryonic ectoderm development)
- EGFR (epidermal growth factor receptor)
- EIF4EBP1 (eukaryotic translation initiation factor 4E binding protein 1)
- EPHA3 (EPH receptor A3)
- FAM149B1 (family with sequence similarity 149 member B1)
- FAM215A (family with sequence similarity 215 member A)
- FERMT2 (FERM domain containing kindlin 2)
- FOLH1 (folate hydrolase 1)
- FOXC2 (forkhead box C2)
- FOXO1 (forkhead box O1)
- FXYD3 (FXYD domain containing ion transport regulator 3)
- GABRG2 (gamma-aminobutyric acid type A receptor subunit gamma2)
- GAPDH (glyceraldehyde-3-phosphate dehydrogenase)
- GATA3 (GATA binding protein 3)
- GDF2 (growth differentiation factor 2)
- GJB5 (gap junction protein beta 5)
- GMCL1 (germ cell-less 1, spermatogenesis associated)
- GMIP (GEM interacting protein)
- GNAS (GNAS complex locus)
- GNB3 (G protein subunit beta 3)
- GPX7 (glutathione peroxidase 7)
- GTF2E2 (general transcription factor IIE subunit 2)
- GUCY1A2 (guanylate cyclase 1 soluble subunit alpha 2)
- H2AC6 (H2A clustered histone 6)
- H2AC8 (H2A clustered histone 8)
- H2BC5 (H2B clustered histone 5)
- HAL (histidine ammonia-lyase)
- HAMP (hepcidin antimicrobial peptide)
- HDAC6 (histone deacetylase 6)
- HLA-DMA (major histocompatibility complex, class II, DM alpha)
- HMGCS1 (3-hydroxy-3-methylglutaryl-CoA synthase 1)
- HNRNPC (heterogeneous nuclear ribonucleoprotein C)
- HOXC4 (homeobox C4)
- JMJD6 (jumonji domain containing 6, arginine demethylase and lysine hydroxylase)
- JPT2 (Jupiter microtubule associated homolog 2)
- KDELR2 (KDEL endoplasmic reticulum protein retention receptor 2)
- KHDC4 (KH domain containing 4, pre-mRNA splicing factor)
- LAGE3 (L antigen family member 3)
- LINC01565 (long independently transcribed non-coding RNA 1565)
- MAPKAPK5 (MAPK activated protein kinase 5)
- MRM2 (mitochondrial rRNA methyltransferase 2)
- MVB12B (multivesicular body subunit 12B)
- PCM1 (pericentriolar material 1)
- PDGFA (platelet derived growth factor subunit A)
- PLEKHH3 (pleckstrin homology, MyTH4 and FERM domain containing H3)
- PPIL2 (peptidylprolyl isomerase like 2)
- PTPN21 (protein tyrosine phosphatase non-receptor type 21)
- PTPRC (protein tyrosine phosphatase receptor type C)
- PXN (paxillin)
- RFX5 (regulatory factor X5)
- RPS6KA1 (ribosomal protein S6 kinase A1)
- SATB1 (SATB homeobox 1)
- SH3BP5 (SH3 domain binding protein 5)
- SLC37A4 (solute carrier family 37 member 4)
- STAT5B (signal transducer and activator of transcription 5B)
- TRAM2 (translocation associated membrane protein 2)
- XBP1 (X-box binding protein 1)
- ZZEF1 (zinc finger ZZ-type and EF-hand domain containing 1)

Set: CPC002 HCC515 24H-pp 1-10.0
